SRPK1
Homo sapiens, CM4AI KOLF21J CRISPRi Gene Perturbation Atlas, Harmonizome

Up-regulated genes (228):
AADACL3 ABO ABTB2 ACVR1 ADAD2 ADGB ADRB3 AGPAT3 AGR2 AKAIN1 ALPK2 ALPP ARFGEF3 ARHGAP40 ASDURF ASRGL1 ATAD2 ATP10B ATP5MF AVPR1A B3GNT3 BAD BAIAP2 BIVM BLM
BSX BTN3A1 C3AR1 C5orf46 CACNA1F CALHM3 CAPN11 CAPSL CCDC38 CCR9 CD27 CDK19 CEBPE CER1 CFHR4 CHI3L2 CHIT1 CIITA CIROP CMYA5 CNIH1 CPLX1 CPNE2 CREB3L3 CRYBG2
CSGALNACT2 CSTF1 CTSF CYP2A6 CYP2C8 CYP2U1 DAAM2 DEPTOR DNAAF6 DNAJC5G DSG1 DUSP13B EDDM3A ELAVL4 ELFN2 ENTPD3 ERFE EXOC2 F11 FAM13A FAM153A FAM168A FAM209A FAM222B FBN2
FERMT1 FIG4 FIMP1 FNDC8 FSHR FUT6 FZD1 GCM1 GCOM1 GDF6 GNGT1 GP6 GPR75 GUCA1C H3C14 H4C6 HAO2 HHIPL2 HMX3 HRH1 IL10RA IL1R1 IL33 IL4I1 INHBB
IRX5 KCNA2 KCNA5 KCNS2 KRTAP4-7 LACTB2 LAMB4 LANCL3 LCN15 LDLRAD1 LEF1 LETMD1 LGALS2 LGALS4 LHFPL7 LHX2 LOC107986837 LOC124903233 LRPPRC LRRC10B LRRC61 LRRC74B MAGEB17 MAP3K20 MAPK8IP2
MMP12 MROH5 MS4A7 MSMP MSTO1 MT1G MUC20 MYBPC1 NAP1L4 NCF1 NEK4 NGB NR5A1 NRROS NXF3 NXNL1 OCM OR4D1 OR52E4 OR6B1 PAGE4 PARP4 PAX5 PCDHGB4 PCDHGB5
PCNX4 PDE6A PDK1 PDRG1 PHGR1 PHYHIPL PIK3R6 PIWIL2 PLA1A PLCZ1 PLPP4 POTEI POU4F1 PRDM6 PRNP PRRT1B PTGER2 PTGS1 PTX3 RAB5C RGPD3 RGS2 RHOJ RIMOC1 RNF39
RSPH4A RTP3 S100A1 S100A11 S100G SCNN1B SERPINA12 SFTA2 SHC4 SHF SIPA1L1 SLC22A11 SLC22A7 SLC23A3 SLC26A4 SLC45A2 SLC52A1 SLC6A4 SLC7A4 SMIM17 SMIM22 SMTN SPDEF ST8SIA3 STK17B
SYCP1 SYCP3 TAF1L TAS2R31 TBATA TENM1 TEX19 TEX53 TMA7B TNIP3 TOPAZ1 TOX3 TPBGL TRAF4 TREH TRPC3 TRPV5 TTC24 TTC36 TTLL13 UTS2 VCX VPS50 WFDC5 WFDC6
YPEL4 ZNF596 ZNF648
